# PSMA1

Organism: Homo sapiens
Source: Enrichr library LINCS L1000 CRISPR KO Consensus Sigs
Set type: genes differentially expressed after knockdown, knockout, mutation or overexpression of the named gene
Resource: https://maayanlab.cloud/sigcom-lincs/#/Download

Up-regulated or higher (243):
GABARAPL1, DPP4, GNS, ROGDI, S100A11, MAFG, CST1, FXR1, HLA-DQA1, HSPH1, BCL2A1, HSPA2, RTN1, CEACAM6, ANKRD11, TNIP1, CXCL8, SRSF5, PRKCH, CEACAM8, REL, PRKD2, IL33R, SGK1, LAMP1,
HSD17B12, RABEP2, ZFHX3, CCNL1, PSAP, ECM1, CD14, CDKN1A, SLC18A2, EIF5, GABRP, CRABP1, BLVRB, IPO13, CHGB, PITX1, UBB, HBB, CD55, TGFBR3, RGS5, ALAS1, VCP, LITAF, EIF5B,
HSPA9, LGALS8, TRAF3IP2, RRAGD, CRABP2, IL6, SLC39A8, MAN2B1, IFRD1, P4HB, LPIN1, FCER1G, CYP4B1, RIOK3, EGFL6, TESK1, MME, MACO1, LHFPL2, SERPINA1, LCP1, SLC2A5, IL1B, ALDH1A1, NPC1,
EML1, RUFY3, ARID5B, CTSD, UCP2, RBMS1, CXCL6, OLFML3, PAK1, IFI16, QPCT, PTGER4, HSPB8, CSNK2A2, STAR, GPRC5A, COBLL1, GATA2, TCN1, AKR1C2, CCN2, SCGB1A1, SYNE2, GADD45A, NEBL,
INSR, BTG3, MKNK2, IL18, OFD1, DST, MSX1, SHC1, ABCC5, FERMT2, SLC7A8, HSP90AB1, TNFAIP2, NEFH, CCL4, ZC3H12A, LEF1, EPHX1, CXCL1, EIF2AK3, MLLT11, MS4A3, SHOX2, ACTB, DYNC1H1,
LYN, IER5, AZGP1, RGS4, HSPA1A, HIRA, KRT23, LCN2, B3GNT2, KLF2, PXDN, SOD2, ABHD4, PTX3, ACSL1, GRN, PPP1R15A, ITSN2, VLDLR, BAG3, MAP1LC3B, TNFAIP3, ALOX5, MNDA, SCPEP1,
ARHGEF7, NR2F2, CTSH, CEMIP, LTF, TAC1, DEFB1, TUFT1, ALOX5AP, RGCC, JAK1, EPB41L3, TIMP2, SQSTM1, CANX, PRG2, CSRP2, CNOT4, DHRS7, SPP1, HOXB2, DLK1, MICB, CXCL3, PLTP,
GAB2, RMC1, PRAME, GATA6, KIF2C, SCGB2A1, SERPINB2, LRRFIP1, UBXN7, SEZ6L2, AKAP8L, GABPB1, GRIA2, WFS1, ELANE, NXF1, TUBB2A, STOM, HSPA6, GCH1, ADM, WT1, YBX3, C1QB, GFPT2,
CFB, HMOX1, DNAJA1, RYBP, GOLGA8H, S100P, CX3CR1, MEIS2, AKR1C1, FNBP1, KIF14, AP1G1, MAP3K8, CXCL2, PRKCD, AKAP17A, CD93, MAN2A1, GOLM1, RIPK2, RANBP9, AOC1, RAPGEF2, ADGRL2, OLR1,
SFRP4, CRISP3, AKR1C3, JMJD6, ANXA1, BPI, RSRP1, HSPA4L, CBR3, VAT1, G0S2, FNDC3B, HBEGF, ME1, PPP1R13B, GBE1, TACSTD2, SPAG9

Down-regulated or lower (248):
IFI6, EXOSC8, ZDHHC4, SLC25A15, GSTM3, ENPP1, ERBB3, PCYOX1L, CHMP4A, SLC37A4, COL3A1, DCT, ELOVL6, IGFBP5, ERI2, ITGAE, TSKU, TMEM106B, CCDC85B, CCNB1, OXCT1, TCEA2, CD36, DKK3, EREG,
HR, KRT1, CPS1, SUCLG2, PMEL, MRPL20, EGLN3, SLC30A9, DSC1, SPINK4, PRKCB, LY6E, NUCKS1, CBR4, L1CAM, DDX60, OLFM1, DHFR, POLR2L, CXCL13, SLC16A6, ASH2L, HMGB1, EIF4E2, PRUNE1,
KYNU, NTHL1, GALE, BRD3, CCR5, DEGS1, TYRP1, LEPROTL1, FAM216A, TIMP3, S100A4, OARD1, HADH, LAPTM4B, VAMP5, RBM3, DMAC2L, KRT17, TSPAN4, YEATS4, MRTFB, EXOSC4, DHRS1, AKR7A2, SNCA,
FGFR3, HMGN2, DPM3, NDUFB7, PSMB9, TRMT5, THYN1, EI24, AURKA, RAMP1, PPP3CB, PIGF, SORT1, IFITM1, LSM4, NSL1, POSTN, SPARC, LANCL1, CBS, UBE2E3, SPINK2, STAT5B, TAX1BP3, DSP,
RARRES2, CTSO, CDC25B, RPA3, TMEM45A, OAS1, CXCL14, PRDX4, THY1, PALLD, COA1, ATF1, PPIC, L1TD1, FEZ1, IARS2, RIN2, IGFBP4, AMDHD2, ADO, ST6GALNAC2, SIRT3, ICAM3, NUDT1, CHMP6,
LIN7C, IMPA2, HNRNPH2, S100A2, DCTPP1, NPY1R, NRIP1, PRAF2, TMEM106C, COL1A2, STAP2, IGFBP1, SAP30, ST3GAL5, PURA, MRPS16, AKR7A3, PDE2A, IKBKE, CD9, CBY1, RXRA, CLCA1, KIF20A, MMD,
UGT2B17, CDCA4, SERPINB6, PRSS3, TSC22D1, MYL5, BST2, RNASEH2A, HPF1, LUM, PITPNC1, TXNIP, PCMTD2, KIF1B, TFF1, HMGB3, PAN2, PLAT, SLC39A4, COQ2, IGFBP3, IFITM3, PEX10, TMEM187, P3H4,
RNF141, MET, LTBP1, GSTT1, ABCC3, LSM2, DDIT4, CBX3, PPA2, PIK3R1, BOLA1, C1RL, IMP3, DET1, ID1, ADD3, RARRES1, IFITM2, TST, ERLIN2, MYLK, LYRM1, ZBTB18, PPP3CA, AMIGO2,
ADARB1, RPL39L, BCL11B, HSD17B8, NETO2, NUDT6, SRD5A1, ENOSF1, ETFB, SOX9, BET1, FST, MARCKSL1, ANGEL2, BRCA1, TIPRL, TLR4, NPTX1, DACH1, PRDX2, HAL, ACADM, COG2, HMGCL, DSG1,
CCL21, SNU13, GINS1, XAF1, GSPT2, ARB2A, ENTR1, CSRP1, DCK, COA3, NUDCD3, AREG, LYPLA1, MRPL24, ARFIP1, HLF, LRBA, C5, SLC27A5, HMGN4, RPS6KA5, FGA, SUV39H1
